# Dexamethasone Human Airway Smooth Muscle Cells 1uM-18hrs GSE52778

Organism: Homo sapiens
Source: Enrichr library RNA-Seq Disease Gene and Drug Signatures from GEO
Set type: genes differentially expressed between conditions of a GEO RNA-seq study
Resource: http://www.ncbi.nlm.nih.gov/geo/

Up-regulated or higher (496):
MT-CO3, GBE1, SERPING1, AP1M1, RACK1, ARPC5, MT-CO1, ADAMTSL4, MXRA8, CDC14B, BZW1, ZFP36L2, NUDT4, FLNA, MAVS, SSB, C7, KLF6, SHC3, MT2A, CCBE1, C1orf21, LOX, FGD4, ANXA2,
TMT1A, RRBP1, LMNA, ENDOD1, UBC, LASP1, GPM6B, PEAK1, TCEAL4, SAMHD1, PRUNE2, NIBAN2, KLF9, FTH1, CD82, ANKRD13A, DHRS3, PPIA, CDIPT, PKD1, ARHGDIA, CST3, F2R, RPS18, PAPPA,
SAMD4A, TGFBR2, PDPN, JAK1, DNAJB4, RGCC, CLSTN1, DAAM2, AHCTF1, PTX3, STARD7, CAMK2N1, ADM, SPARCL1, CNN3, USP9X, TCF21, OAZ1, SUN2, PKD2, MT-ND1, SERINC3, MTDH, VMP1, SCN7A,
TXNRD1, NTN1, ADAMTS2, FOXN3, ANTXR2, CAVIN1, ANPEP, FERMT2, ROCK2, EHD2, COL4A2, ESYT2, CORO1C, MYL6, STAT1, RBPMS, TWIST2, SLC25A3, ERRFI1, ATP1A1, PRKAR1A, CAP1, TMEM50A, REV3L, CALCOCO2,
RAB31, SCRN1, RPL5, TSC22D3, MYL12A, AMOTL2, FIBIN, GABARAPL1, ANXA1, FBN2, ACTA2, PNPLA2, ANXA6, RPLP1, NAP1L1, STEAP1, KIF1C, MTSS1, RPL13A, TGM2, CNN2, CALCOCO1, SLC38A2, ENAH, ARHGAP1,
RPS19, WDR1, TLN1, COL5A2, EEF2, YWHAZ, SRPX, KIF5B, ZFAND5, PLXNB1, GALNT15, TEX2, TRAM2, ATL3, SH3D19, RPL31, TBC1D16, STAT3, CREB3L2, LBH, OSMR, RPS3, FSTL3, ZRANB1, IRS2,
BNIP3L, ADARB1, KLF13, CAV1, HSPA5, MYL12B, ADH5, EPHB6, MYO1E, PYGB, UHMK1, RPS27A, GRK5, TJP2, SLC44A2, DDX3X, CPED1, AOX1, VCL, EIF3A, MMD, COL7A1, GNB4, CELF2, ACTG2,
FADS3, MORF4L2, NF2, C1S, STEAP2, MAN1A1, ATP2A2, LAMA2, ACTR2, CALM1, AKR1C1, CCDC80, AL513122, PDLIM7, MYL9, PTPN11, PFN1, TMBIM1, PLEC, ARL6IP5, TPM1, DDR2, CCN1, RPL10, SPCS3,
RCAN1, MBNL1, RAB11FIP1, FHL1, CALU, RPS2, ITGBL1, SOD2, RHOBTB3, MYH10, TCEAL9, GPX1, CSRP1, RHEB, CPT1A, GPX3, ANTXR1, TACC1, MT-CO2, ACSL1, GASK1B, MT-ND4, CTHRC1, IL6ST, VPS13D,
MAP4, FBLN1, MICAL2, CYBRD1, CYTH3, YBX3, ZBTB47, NFE2L1, PXDN, RPL8, RPL3, PER1, RRAS2, ZNF106, USP53, NTN4, NPR3, RPS6KA2, ZNF395, GALNT2, CEMIP, ACTN1, MT-ND5, LTBP1, PRDX6,
PDGFRA, SLC7A6, TMBIM6, H6PD, KTN1, MT-ND2, TLE5, CRISPLD2, SELENOP, ARHGAP29, SFRP1, TPM2, GPRC5B, DDIT4, CCN2, PTTG1IP, MGAT4B, NID1, TMEM47, MGLL, RHOB, STC2, FOXO3, CDC42EP3, ZEB1,
RPS3A, NCOA3, MACF1, SERPINE1, EIF4A1, CTSB, FNDC3B, ANXA4, PALM2AKAP2, GAS6, TPT1, NR2F2, CCDC69, CEBPD, ACTB, IL1R1, GRIA1, RPL37A, CFH, TPM4, CAT, ELL2, PGK1, ANXA5, IGFBP2,
SERPINA3, ARHGEF12, LDHA, STON1, ADAMTS8, LMCD1, ITM2B, CITED2, DDX5, ITGB1, JADE1, FBLN5, RPS23, IGF2, MORF4L1, COL18A1, STAT2, SYNPO2, DDAH1, RAD23B, SERINC1, PALLD, MTSS2, PPP1CB, NAMPT,
SLC39A13, PHC2, MT-ATP6, CD9, SH3PXD2A, LPAR1, ACTN4, STAT6, CAPN2, ERGIC1, ECE1, MSRB3, UGP2, DUSP1, HNRNPA2B1, EMILIN1, CRIM1, RPL4, HIF1A, CDV3, IGF2BP2, NFIL3, PHLDB1, APLP2, QSOX1,
HNRNPK, MAOA, SPTAN1, RTN4, MYOF, DKK3, WIPI1, TRAK2, NBL1, CPD, NRP2, MT-CYB, LAMB1, EOGT, CALD1, USP33, SSH2, RALBP1, EMP1, MXRA7, ACTG1, CAST, SERBP1, ARID5B, HDAC7,
PARVA, PDLIM5, COL4A1, DHCR24, MYO1C, TSC22D1, LHFPL6, VGLL3, EIF4G1, ACTR3, TMTC1, SPON1, MCL1, PRKAA1, PDGFRB, HEG1, ANKRD28, SQOR, IRS1, SPOCK1, SH3PXD2B, COL8A1, SWAP70, GLRX, SLC1A5,
TAGLN, MT-ND6, CORO6, ALCAM, NEDD9, APBB2, RPLP0, MVP, LMOD1, ZHX3, MYO1D, NEXN, NDST1, IGF1R, RAI14, LRP10, ADGRD1, PDLIM1, LPIN1, PIK3R1, FKBP5, TEAD1, ELN, MGAT1, AHNAK,
RAF1, ADAM9, KANK2, CLIC4, ZYX, PKDCC, MYADM, RPL13, SPTBN1, CYB5R3, ANXA11, ABI3BP, CFL1, EEF1G, HIPK2, FBN1, PREB, FBXO32, CTSC, RPS6, HIGD1A, RPL9P8, ADH1B, HSPB1, SMARCD2,
CD302, DSTN, PPP1R12C, PCYOX1, TRAM1, TIMP2, CNOT12, RPS12, ENO1, ADAMTS5, FGFR1, HNRNPA1, NNMT, PXDC1, FSTL1, SORT1, ABCA6, CFLAR, MFGE8, RPS10, NID2, RPL18A, GCLM, RPS17, STOM,
GSN, ORMDL1, GLS, SAT1, RAC1, PTPRG, YAP1, LPP, ADAMTS1, RPLP2, LAMC1, APCDD1, MRGPRF, ARF1, HLA-E, MYH9, DEPP1, SVEP1, EIF4EBP2, C1R, GLUL

Down-regulated or lower (497):
ABCC1, ABR, AC090094, AC240274, ACIN1, ACKR4, ACSL3, ACSL4, ADAM12, ADAMTS14, ADAMTSL1, ADCY1, ADGRA2, AEBP1, AFAP1, AGT, AHNAK2, AKAP12, AKR1B1, AKR1C3, ALDH1A3, ALDH3A2, ALDOA, AMOT, ANGPTL2,
ANK2, APP, ARHGAP28, ARHGEF2, ARHGEF40, ARL4C, ARLN, ARMCX3, ARRDC4, ASPH, ATF4, ATF5, ATP1A2, ATP2B4, B2M, B4GALT1, BDKRB2, BGN, BMP2K, BMPER, BNC2, BTN3A1, C14orf132, C4orf46, C6orf89,
CA12, CACNA1C, CALM3, CBX5, CCDC14, CCKAR, CCN3, CCN5, CCND1, CCND2, CCNG1, CD248, CD44, CD63, CDC25B, CDH11, CDH6, CDK4, CDK6, CDKN1A, CDKN2B, CDON, CEP170, CES2, CHD3,
CHD4, CHN1, CHRM2, CIC, CIRBP, CKAP4, CLDN11, CLMP, CLU, CNTNAP1, COL12A1, COL14A1, COL15A1, COL16A1, COL1A2, COL3A1, COL5A1, COL6A1, COL6A2, COL6A3, COL6A6, CORO2B, CPE, CPXM2, CPZ,
CRABP2, CREB3L1, CREB5, CRYBG3, CSPG4, CTSA, CTSK, CUL7, CXCL12, DAAM1, DCHS1, DCN, DDIT3, DMKN, DNAJA1, DNM1, DPP4, DPYSL2, DPYSL3, DRAM1, DST, DSTYK, DTWD1, DYNC1H1, DZIP1,
ECM1, EDA2R, EEF1A1, EEIG1, EFEMP2, EGFL6, EGFR, EHBP1, EMP3, ENC1, ENG, EPAS1, EPB41L2, EPHB4, EPRS1, ERLIN2, EXOC7, EXT1, F2RL2, FAM107B, FAM171B, FAT1, FBLN2, FGF7, FILIP1L,
FLNC, FMOD, FN1, FOXF2, FSCN1, FST, FTL, FYCO1, FZD7, GAPDH, GARS1, GBA1, GDF10, GDF15, GFRA1, GNAS, GNPDA1, GNPTAB, GNS, GOLGB1, GOLIM4, GOLM1, GPC1, GPNMB, GPSM1,
GPX4, GPX8, GRAMD4, GREM1, GRN, GXYLT2, HDLBP, HEPH, HGF, HLA-A, HLA-B, HMCN1, HMGA1, HMGN1, HMOX1, HSP90AA1, HSP90AB1, HSP90B1, HSPA4L, HSPA8, HSPB6, IARS1, IFI16, IGFBP4, IGFBP5,
IGSF10, IL17RD, ISLR, ITGA11, ITGA2, ITGA7, ITGB8, ITIH5, ITPKB, JAG1, JUN, KCTD12, KIRREL1, KLF4, KMT2A, KREMEN1, LAMB2, LAPTM4A, LDB1, LDB2, LGALS1, LGALS3, LGALS3BP, LHFPL2, LIMA1,
LITAF, LMAN1, LOXL1, LOXL2, LRP1, LRP6, LRRC17, LTBP2, LTBP4, LUM, LXN, MAF, MAGED1, MAGED2, MAN1C1, MAP1A, MAP1B, MARCKS, MARCKSL1, MASP1, MATN2, MATR3, MDGA1, MDM2, MEIS2,
MEST, METRNL, MFAP4, MID1, MME, MMP1, MMP2, MOXD1, MRC2, MTCL1, MTHFD1L, MTRNR2L12, MXRA5, MYO18A, NAV2, NBPF1, NBPF14, NCAM2, NEDD4L, NEK6, NFATC4, NFIX, NIBAN1, NONO, NPM1,
NQO1, NR1D2, NR2F1, NR3C1, NRP1, NT5E, NUCB2, NUCKS1, NUMA1, NUPR1, NYNRIN, OGN, OLFML1, OLFML2A, OSBPL1A, OSBPL3, OSBPL8, OSR2, P4HA1, P4HA2, PAMR1, PCDH18, PCOLCE, PDCD4, PDE5A,
PDGFC, PDIA3, PDIA4, PEA15, PFN2, PGF, PHGDH, PHIP, PHLDA1, PIK3R2, PKM, PLD3, PLEKHA4, PLOD1, PLOD2, PLPP1, PLPP3, PLTP, PLXDC1, PLXNB2, PMP22, PODN, POSTN, PPP1R3C, PRELP,
PREPL, PRKG1, PRNP, PRRC2C, PRRX1, PRSS12, PRSS23, PRSS35, PSAT1, PSD3, PSG5, PSIP1, PTDSS1, PTEN, PTGFR, PTGFRN, PTGIS, PTN, PTPN13, PTPRF, PVR, PXN, QPRT, RALY, RAP2B,
RARRES2, RASL12, RASSF2, RBFOX2, RBMX, RBPJ, RCAN2, RDH10, RECK, RGL1, RGMB, RHOJ, RND3, RNF114, ROBO1, RP11-777B9, RPL23AP42, RPL36A, S100A4, S100A6, SACS, SARS1, SCARA3, SCD, SCP2,
SDC3, SDC4, SDCBP, SEC31A, SEC61A1, SEL1L3, SELENBP1, SEMA3A, SEMA3B, SEMA5A, SERPINE2, SERPINF1, SERPINH1, SESN2, SESN3, SF3B1, SFRP4, SGCD, SH3BP5, SHMT2, SIPA1L1, SLC2A12, SLC35E2B, SLC39A10, SLC4A7,
SLC6A6, SLC7A11, SLC7A14, SLC8A1, SLIT3, SMAD3, SMARCE1, SMTN, SMURF2, SNX21, SNX9, SOCS5, SOD3, SOX4, SOX9, SPARC, SPEG, SPON2, SQSTM1, SREBF1, SREBF2, SSC5D, ST13, ST3GAL1, STIM2,
SULF1, SULF2, SVIL, SYNJ2, SYNPO, TBL1XR1, TBX18, TCEA1, TCTN3, TENM4, TGFBI, THBS2, THSD4, THY1, TIA1, TIMP1, TIMP3, TKT, TMEM119, TMEM200A, TMEM35A, TMSB10, TMSB4X, TNC, TNFAIP2,
TNFRSF11B, TNFRSF19, TNIK, TNS1, TNS3, TNXB, TP53BP1, TPBG, TPGS2, TPP1, TPST1, TRIM2, TRIO, TRIOBP, TRPA1, TTC28, TTC3, TTYH3, TUBA1A, TUBA1B, TUBA1C, TUBB, TUBB3, TXNIP, UACA,
UBB, UBR4, USP22, VASN, VAT1, VCAM1, VCAN, VEGFA, VIM, WARS1, WDR36, WNT2, WNT5A, XPC, XPO7, XPOT, YARS1, ZFP36L1, ZKSCAN1, ZMAT3, ZMIZ1, ZNF521

Study: GSE52778
